Organism: Homo sapiens
Source: Enrichr library HDSigDB Human 2021
Set type: gene signatures collected for Huntington's disease research
Resource: https://www.hdinhd.org/

Genes (647):
ADGRB3 SORCS2 ADAM23 SLC24A2 SAMD5 SLC1A1 PTPN5 TPM1 NSF KIRREL3 ROR1 ADGRB1 YWHAZ TTYH1 CYLD CLVS1 SLC22A23 TSPAN7 GALNT18 FSTL4 RAB40AL TGFA PCMTD1 SGK1 RAMP1
ARF3 ZNRF1 ITPR1 HDAC9 ELAPOR1 VAT1L DGKI DHX32 PRMT8 SCRN1 PDE1C SERPINE2 CAMK2A DGKB CELF1 PRKD1 PLCB1 PALM B3GALT1 ITGA5 GABRD CDH8 CDK17 STAU2 BAIAP2
GRIA3 REEP1 TRIM9 PLPPR1 CAMKK2 ARPP21 CNTN5 SPATA13 SERTAD2 PRKCI RASGEF1A BSN ARGLU1 KCNA4 PDE10A WSCD2 FIG4 SCAMP1 PHACTR1 DLGAP3 MCF2L CAMKV ASIC2 DNMT3A ADCY5
IQSEC2 ST6GALNAC5 CLIP4 VTI1B SYT1 TTC8 ADORA2A PDE8A RABGAP1L GPM6B RGS11 EPB41L1 GALNT1 SRSF7 PDPK1 LYNX1 JAKMIP1 SRRT SYT6 CATSPERE NELL1 NETO1 ANGEL2 NBEA ARHGAP32
FHIT CDH4 CACNA2D3 IVNS1ABP MICU1 NAA40 CTTNBP2 ELMOD1 ANO2 ARHGAP33 DOCK3 SLC8A2 MARK2 RASSF8 PBX3 SLC25A23 DIAPH2 NEBL ARHGEF2 RAB40B NFX1 KCNQ3 CHRNA7 ROCK2 FAT3
NNAT GRM4 UNC13A CNR1 KIAA1549L SIK3 RNF144A C2CD5 CX3CL1 ABI1 BRINP1 CPNE5 ALCAM NHSL2 CDK19 TTLL11 FAM184B INPP4A BCR GRIN2A RASGRP1 CNTN4 CAMK4 AMZ1 CALM3
DCC SH3KBP1 SESN3 ZNF385B CALN1 CADM2 RAPGEF4 FGF14 SYT7 LRRC10B SSR1 EFR3B AUTS2 PLK2 ARMC9 RBFOX1 SPTB KSR2 ATP2B1 KLHL29 NUP35 FNBP1L RPS6KA5 SPTBN4 NECAB2
NUP93 SCN3A S100PBP RGS20 CACNA1C LRTM1 GRM7 CAMK2B NEGR1 GNG7 NLGN1 UTRN WDR17 STK32A HIPK4 PITPNM2 LZTS1 DZANK1 C8orf44-SGK3 PI4KA KIF17 GALNT17 TRPM3 FRMPD4 KCNQ2
ARHGAP10 CDYL2 GRM1 FUT9 CALM2 SGSM2 GFOD1 ABAT SHISA7 FRMD4B MEIS2 KCTD16 GSK3B ABI2 BMP6 PTCH1 SH3RF2 GPR88 PDE4DIP PMEPA1 ARPP19 TACC1 NEDD4L FRAS1 RAP1GAP
CAP1 SPATA16 CPLX2 HS3ST4 SCN4B SHB GPR158 CACNG4 FAM110B TNIK CSMD1 RAB40A CNTNAP5 JPH4 GAD1 STOX2 CCDC88C CNKSR2 SGK3 CHST1 PDE1B LRRC7 MPP7 SSBP4 PDE4A
SREBF2 AREL1 DTNB SMURF1 RBMS3 R3HDM1 PDPK2P MPRIP PRKCE GRIPAP1 PLA2G3 CAP2 TMOD1 PTK2B TOMM70 C2CD2 NRG2 PPP2R2A ADD2 SHISA9 AFF3 PDE7B GIPC2 EML1 RMND5A
SNTB2 OSBPL8 GLI3 RGS7 NAV2 SAMD12 ZNRF3 PRELID3A GRIK5 CCM2 ZMYND8 TFDP2 ST8SIA3 OXCT1 EPB41 PTPRM MEI4 NRXN3 RAP1GAP2 SLC35F3 ATF6 WIPF3 SHANK3 RCAN2 KALRN
CDKL5 NIN UNC13C LMTK2 RGS9 LMO2 DEPTOR GUCY1A1 ADGRB2 PRKCB SRGAP1 ANKRD13A SLC6A6 CKB ERC2 NTRK3 HOMER1 CA11 CACNB4 KAZN ANK3 LRRN2 PARD3 KCNIP2 ZMAT4
IL1RAPL1 ELK3 CIT GAS7 LYST UBE2G1 PELI2 CROCC NKAIN2 PLXDC1 CDH9 CORO2B HS6ST3 NPAS2 CAMK2N1 FOXO1 GABRA4 SMG5 SCMH1 SEC14L1 MGLL DMTN IQSEC1 PRKAR2B PGBD5
SYNE1 GPRIN3 NSG2 SORCS1 ARHGAP20 SPATA6L RGS7BP LRP1B GALNT13 C1QTNF4 GUCY1A2 OPCML CSMD3 GRIN2B RXRG CHN1 FAM171A1 CIPC CHSY3 TRANK1 TMEM191B DRD2 MTCL1 RASGRP2 NDFIP2
GLP2R CDH11 RHOBTB2 ICE1 MYT1L PTPRN2 TMEM191C MYO18A SLMAP USP28 THSD7A ATP2B2 DCLK3 RUNX1T1 DCLK1 PACS1 THSD4 BRK1 CACNA1I SLC24A4 SPOCK1 RASD2 JAK2 GRIK2 TBC1D8
KDM3A OPRD1 DNAJC7 SEZ6 CRACDL ZSWIM5 CACNB2 HECW2 PPP1R9A DACH1 TRAIP MME ADAMTS3 DLG2 MYO3B NETO2 ATP1A1 DCAF6 GNAO1 PDE8B GRID1 RNF150 TPST1 DNAH6 NRGN
ARL15 ABHD2 GCNT2 IGSF21 CABP1 KCNQ5 TNRC6C SORT1 TTC19 EPHB1 SLIT3 MICAL3 PTPRD SORBS2 TESC SLC4A4 GSG1L RYR2 JCAD WASF1 TLE1 PCP4 CACNG3 ST3GAL5 LDLRAD4
PPP2R2C GLCE GNB5 SV2B MAPK4 KCNB1 GAREM1 PHC2 ATRNL1 DLGAP2 PIGK ACTN1 CA12 SPAG5 CENPP MYO5A PCP4L1 SRRM3 BCL11B MARK1 ANKRD33B MAN1A2 GNAL GPHN MAST3
PDZD2 TIAM2 PTPRN NTM PPARGC1B KCTD17 LRRC1 TLK1 ACVR1 ATP6V0B ANKS1B GPCPD1 BACH2 NPTN LRRK2 MAPK1 KCND2 FNDC9 CTNNA3 SLC8A3 TMEM132B MAN1A1 GPR155 ABLIM2 AGO4
KIAA1217 TRIM46 DGKG RASGEF1B ETNK1 ACP1 DBP CTDSPL SYNDIG1L GALNT14 KIAA0232 PITPNM3 HTR4 OSBP2 KCNK2 CELF3 CELF5 GSDME ACVR1C NRG1 SORBS1 RHBDL3 KCTD1 SH3PXD2A NCKAP1
CBFA2T3 PLEKHA5 RIC8B SLC2A13 CHST11 KCNH1 CAMK1D BABAM2 PKIG RALGAPA2 SELENOI CACNA1E CELF2 RIPOR2 GRIN1 TSPOAP1 ABI3BP HPCA SMYD3 NEXN PRIMA1 SH3GL3 EML5 ANO3 PPP1R16B
AGFG2 RYR1 KLF9 INF2 RORA CHRFAM7A GRM5 SIPA1L1 ATP2A2 P4HA1 LRBA KCNH4 FOXP1 MYH10 PCSK2 DAGLA SYNPO2 RBMS1 CYFIP2 PLEKHA6 RARB NECAB1 SYNPR LRRC4C AKAP9
ARHGEF9 ZDHHC14 PDE4B IQGAP2 MINK1 DPP10 NOPCHAP1 HLF PRKCZ KCNH3 KCNIP3 CYRIA MGAT5B NDRG4 KLHL2 PIK3C2B DGKH LYNX1-SLURP2 TEF DAB1 YPEL2 PPP1R1A PACSIN1 ICAM5 MATK
ADCY9 ZFYVE28 RERG PHF24 SLC25A25 TBC1D30 MMP16 AJAP1 MDGA2 STRN MAPT ATXN1 SVIL ULK4 CCND2 ITPKA RYR3 ABCB9 ATP8A1 STRIP2 SPRED2 PPP3CA SPOCK3 KCNAB1 ACTN2
PPP4R4 PPP1R1B CEP128 MBNL2 ITGA9 GRIK3 CDH13 MSRA PENK KCNMA1 NGEF RBFOX3 SV2C WWC1 PITPNC1 LZTS3 GABRG3 GRM3 JPH1 SSBP2 RNF112 MAN2A1

Set: Genes Down-Regulated In iSPNs Of R6/2 Vs WT PMID32681824
Study: PMID:32681824
